Organism: Homo sapiens
Source: Enrichr library LINCS L1000 Chem Pert Consensus Sigs
Set type: genes differentially expressed after treatment with a drug or compound
Resource: https://maayanlab.cloud/sigcom-lincs/#/Download

Up-regulated or higher (247):
AACS, AAMDC, ACOX2, ADAT1, AGA, AKR1B10, ALOX5, ANXA1, APOBEC3B, APOBEC3G, ARHGAP26, ARHGDIB, ATP5MF, ATP8A1, AUTS2, BCL11A, BEX3, BEX4, BHLHE41, BLVRB, BMP4, BPIFA1, CASP2, CD200, CD302,
CD3E, CD52, CDH18, CDK2AP1, CEACAM5, CEMIP, CFD, CKS2, CLCA2, CLEC7A, CLIC3, CLNS1A, CNOT4, COPS7A, CORO2A, COX5B, COX7B, CPA3, CSF3R, CST7, CSTA, CSTB, CTSW, CUTA, CX3CR1,
CYBB, CYP4B1, DACH1, DEFA4, DHCR24, DHCR7, DHDDS, DHRS2, DKK1, DPM3, DPPA4, DSE, DUOX2, EFR3A, EGLN1, EIF5A, ELP5, EPHA2, FABP7, FAM162A, FBXO11, FGFR3, FGG, FIS1, FOLR1,
FYB1, GGH, GINS1, GLIPR1, GNA14, GNAS, GOLT1B, GPX2, GSPT2, GSTA1, GSTT1, HACD1, HGF, HLA-DQA1, HMGCS1, HMMR, HOPX, HP, HSPA8, IDI1, IFI44L, IGFBP2, IKBKE, IKZF1, IL7R,
JMJD6, KAZN, KDM5D, KIF20A, KLF2, KLRD1, KLRF1, KRT10, KRT13, KRT15, KRT5, KRT6A, LCK, LGALS3BP, LRIF1, LRP8, LSM1, LTF, LY6E, LY86, MAGED1, MAMLD1, MAPKAPK3, MCM5, MGAM,
MNDA, MPO, MS4A3, MSLN, MSMO1, MXRA7, MYBL1, MYO5C, NAGK, NDUFB1, NDUFB11, NDUFB2, NDUFC1, NEBL, NELL2, NHP2, NME4, NMU, NOD2, NTS, NUSAP1, OBSL1, OPN3, OSTF1, OXTR,
PAK1, PARK7, PCLO, PCP4, PDGFC, PDIA3, PEA15, PGBD5, PGD, PHF20, PHLDA2, PI3, PLCXD1, PLEKHB1, PLXNC1, PLXND1, PPP1R13B, PTBP3, PTN, PTPN22, PTX3, PXMP4, PYCARD, RAB5IF, RBBP5,
RFC5, RIT1, RPS4Y1, RSF1, RSRP1, S100A10, S100A2, S100A7, S100A8, S100A9, S100P, SCAND1, SCGB1A1, SEL1L3, SEMA4A, SFN, SFTPA2, SFTPC, SFTPD, SIDT1, SIGLEC1, SLC16A4, SMARCD3, SORL1, SOX11,
SPINK5, SPRR1B, SPRR3, SQLE, SRD5A1, SSR4, ST3GAL5, STAB1, STAP2, STK26, SUSD4, TACSTD2, TARP, TCTA, TGFA, TGFBI, THAP12, TIMM17B, TIMM9, TLE4, TLR4, TMEM158, TMEM255A, TMPRSS11E, TNFSF4,
TNIK, TPSAB1, TRIM14, TRIM16, TRIM24, TRMT2B, TSC22D2, TSPAN31, TUBA1A, TXNDC9, UQCR11, USP7, UVRAG, UXT, VAMP8, WT1, ZBTB18, ZFPM2, ZMYM3, ZNF107, ZNF274, ZNF430

Down-regulated or lower (245):
GOLIM4, RHOBTB3, AOX1, NEFM, ALDOB, RARRES2, CSF2RB, GULP1, CDC20, NR4A1, LPL, PIP5K1B, MAOA, SCG2, AGPAT5, CLEC2B, HOXC6, PCK2, CTSK, PROM1, GAS1, INA, THBS4, TUBB2B, AGR2,
MT1F, DEPP1, ACVR1B, CXCL3, HOXC10, RNPS1, CRISPLD2, RCAN1, MT1E, BTG2, NFATC3, TFPI, MSX1, NSG2, AHCYL1, STXBP2, MT1HL1, ADIRF, WDTC1, ABCA8, PCSK1N, SLC16A1, PROCR, SLC4A4, ZEB1,
SSBP2, MT1H, ARFGAP3, P2RX4, FABP4, ZNF423, TSPAN8, COL15A1, CKB, LIMA1, GSDMB, CA2, DLC1, DCN, COL3A1, NNMT, CDKN1C, OXA1L, CDKN2A, GSTM3, LAMA3, SNAP25, SEMA3B, TGIF1, ABCD3,
LEPR, PDGFRL, TGFBR3, IGFBP4, ID3, RGS16, VWF, EPYC, MT1G, ACTA2, CXCL2, SCUBE2, LRRC8D, NRIP3, ADAMTS1, IL1R1, PRUNE2, OAT, PRPH, ADGRG6, RASIP1, LMO4, ANPEP, SPRY1, SFRP1,
SCRG1, LGR5, IFRD2, PFKFB3, TMEM106C, MXI1, LRRN3, PSAT1, CXCL14, REEP1, SLC39A14, WSB1, IVNS1ABP, MAP2K5, CPM, HOXB7, MT1M, MT1X, PLA2G2A, CTH, NBPF10, SGPP1, MYLK, CD164, DPEP1,
HSPA2, GALC, KLF11, CAV1, REV3L, XPO7, PRMT5, TRIB2, TNFSF10, ITGA6, ACSM3, PTGER4, RAMP1, FBLN2, PRKD3, JUNB, STMN2, TRAF4, SLC1A1, CCNG2, AQP1, G0S2, CHGB, OSR2, DLD,
CDKN2C, CLDN5, ANGPTL2, F3, WASF1, NT5E, MTUS1, SERPINA5, EEF1A2, ENPP1, DNAJC12, ECI2, C2CD2, MYCN, SOD2, VNN1, HS2ST1, ZMAT3, TES, HOXB2, ZNF586, BIRC3, LAMA4, PLPP1, COLEC12,
RNF144A, LXN, DST, GPSM2, IRS1, E2F2, SASH1, ACKR3, PSD3, ASPN, FLRT2, NPY, ARHGEF10, TPBG, CXCL1, TMBIM1, FBLN1, KIF13B, SVEP1, ASRGL1, PFKM, TMEM47, SPARCL1, MMP11, NEFH,
CASP10, RARRES1, CTSZ, MGLL, NFAT5, ACADM, NRIP1, SFRP4, PCK1, LEPROT, RBP4, C1QTNF3, ERAP1, LAMB1, TAP1, MFNG, SLC39A8, CPT1A, HOXB6, CES2, ACTG2, SLC26A2, MGP, PLLP, MT2A,
STXBP3, LAMP5, CCDC86, FKBP1B, MACROD1, GNG12, IFI27, DIP2C, ALDH1A3, PAMR1, CHN2, GUCY1A1, ATP2A3, ENPP2, APOD, PENK, FERMT2, COL14A1, CTSV, ATF3

Gene list: Dalargin
